Organism: Rattus norvegicus
Source: Enrichr library DrugMatrix
Set type: genes differentially expressed in rat or human cells and tissues after a compound
Resource: https://ntp.niehs.nih.gov/drugmatrix/

Up-regulated or higher (294):
Rbm10, Bri3, Uqcrh, Tpcn1, Gcgr, Rpl6, Ttn, Psmc1, F10, Dhrs3, Fgf2, Dsp, C10h5orf15, Rps11, Ndufa3, Ibsp, Fads1, Ndufs7, Eef2, Psme1, Pgam1, Pabir1, Psme2, Grhpr, Gstt3,
Eif2s1, Pebp1, Trak1, Nr1h3, Fads2, Tst, Eif4e2, Serping1, Dnajc3, Slc25a3, Phlda3, Dazap1, Ndufb10, Myh9, RGD1309362, Proc, Psmd4, Cyp4f6, Cldn3, Pkp2, Cavin3, Tmem97, Sod1, Nherf1, Atp5f1d,
Rpl10a, Kmt2b, Npc2, Nme1, Calm2, Tat, Use1, Nsdhl, Eci3, Ndufaf8, Os9, Pts, Stbd1, Smpd1, Acaa1b, Micos10, Copz1, RGD1561181, Secisbp2l, Reep6, Rtcb, Dcxr, Lamp1, Psmc5, Rex1bd,
Eif4a1, Rpl10, Utp3, Mrps35, Stard10, Pxmp4, Nme3, Ybx1, RGD1564906, Acadl, Mpnd, Isca2, Slpi, Slc22a18, Aox1, Urah, Popdc2, Nr0b2, Cbs, Csad, Plec, Vps51, Isyna1, Tpsb2, Rpl29,
Sparc, Ncln, Rack1, Ap2m1, Ccs, Tubb4b, Pgcka1, Urod, Gjb1, Apoe, Fbxo9, Atp5po, Uox, Rpl21, Erp29, RGD1565157, Naxe, Mpst, Acaa2, Lman1, Scamp4, Cox19, Scarb1, Chst10, Cyp3a23-3a1,
Cyp51, Pgap2, Selenow, Adi1, Sdf2l1, Hpn, Nlgn2, Ca5a, Tmed9, Cfl1, Ldha, Vtn, Psmd9, P2ry2, Sdf4, Mvd, Ephx1, Sds, Mtss1, Mgat4b, Tnf, Edf1, Asgr2, Hmgn1, Man2c1,
Emc3, Ang, Cops4, Ftcd, Mlycd, Wbp2, Vdac3, Bsg, Acox2, Creg1, Haao, Mogs, Azgp1, Glod5, Slc22a7, Prph, Gsta2, Fabp1, Sar1b, Mbd3, Jagn1, Gne, Pttg1ip, Ddc, Cuta,
CES5, Yars1, Sptbn1, Dynll2, Galnt2, Cox5a, Minpp1, Tpt1, Hsd17b2, Slc6a1, Rpl39, Akr1a1, Exosc4, Cyp3a18, Taldo1, Macroh2a1, Wbp1l, Ethe1, Bach1, Diaph1, Akr7a3, Gstm1, Cyb5a, Gstt1, Ctsl,
Ttc19, Tsku, Acads, Pgk1, Psmd3, Gpat4, Swi5, Dgat2, Abcc6, Bola1, Cyp2c6, Nit1, Psmb7, Rpsa, Ptprj, Gamt, Fbxw5, Mtarc1, Klf9, Mrpl18, Esd, Pemt, Itih3, Vdac2, Alad,
Pfkfb1, Jade1, Exosc5, Ahcy, C1qa, Dohh, Tln1, Abcc2, Fasn, Mgat3, Acly, Apoa1, C1qb, Nop53, Sgta, Mst1, Xylb, Hspa8, Cd63, Rps3a, Rab4a, Tmem53, Stmn1, Pon1, Rps15,
Psmc4, Atp5mc1, Nipsnap1, Aspg, Usp2, Puf60, Cpn1, Plpp2, Tle5, Cideb, Tmem205, Ak3, Nop9, Il6r, Apoc1, UGT1A6, Nqo1, Stt3b, Selenbp1, Plbd2, Vkorc1, Alas1, Ip6k1, Enpp2, Dnajb9,
Slc39a4, Mvk, Hmga2, Rps10, HSD3B, Abcb11, Spp2, Zeb1, Slc22a1, Plin3, Arg1, Mif, Napa, Avpr1a, Map2k5, Pecr, Acy1, C7h8orf82, Jtb

Down-regulated or lower (306):
Dnpep, Plpp3, Ugp2, Serpina10, Map4k3, RT1-Da, Ssr3, Dram2, Cstb, Cpt1a, Tmem218, Rab5if, Ndfip1, Timm10, Prelid1, Adtrp, Rps17, Ccl6, Dab2ip, Cp, Marchf6, Pacc1, Bzw1, Rps6, Aldh6a1,
Insig2, Aldh3a2, Ankrd13c, A2m, Cib1, Pdia3, Ltap1, Gstp1, Kctd6, Papolb, Tmed7, Washc3, Bkgd, Akr1c14, Nptxr, Tmed2, Cmbl, Tm4sf4, Mal2, Dpys, Rida, Slc40a1, Tent2, Cyp2c22, Atp1b1,
Phb2, Cfi, Rps8, Fabp7, Nit2, Slc19a2, Ugt2b15, Cdc50a, Rnase4, Hsd3b7, Dhtkd1, Acsl1, Atp6v0b, Hebp1, Dlc1, Mrps33, Cela1, Nipsnap3a, Crot, Adh1c, Slc16a1, Lcat, Stac3, Fndc3a, Mgmt,
Prdx4, Serpina3c, Hspe1, Hadhb, Cnot8, Nudt4, Mtch2, Txn1, Pdia4, Mbl1, Timm23, Rbis, Cbr4, Fkbp11, Khk, Nek7, Agxt2, Gdi2, Plcg1, Rpl35a, Tsc22d1, Cd302, Rps20, Hadh, Sdhb,
C1s, Hrg, Kynu, Adora3, Hspa5, Dstn, C13h1orf115, Sub1, Plg, Apcs, Yipf1, Fbxo7, Mrpl53, Ammecr1l, Auh, Comt, Tspan12, Atp5f1c, C18h18orf32, Fcna, Fth1, Tm9sf2, Psmd2, Cops9, Zfand6,
Txnip, Cdc42, Rps19, C2, Mcee, Slco1a1, Cycs, Ttc13, Hnrnpk, Dpyd, Slc27a2, Nr1h4, Pigr, Gbe1, Ndufa5, Smim14, Pck1, Rnf10, Tmem256, Bcap31, Dnase1l3, G6pc1, Pdlim5, Sert1, Pdia5,
Slco2b1, Skap2, Tram1, Zfp36l1, Havcr1, Yrdc, Kmo, Mtarc2, Slc34a2, C4bpa, Sccpdh, Akr1d1, Tfrc, Ppp1r3c, Iah1, Scp2, Psmb4, Pfdn5, Trap1, Upb1, Sec22b, C5h1orf210, Tarbp2, Cox14, Itih4,
LOC302085, Serpina11, Acadm, Oaf, Ccdc126, Uba2, Pxmp2, Adnp, Rarres2, Rpl23, Nae1, Amacr, Babam2, Nrep, Pgap6, Decr1, Inmt, Cmpk1, Cth, LOC120101643, Hao2, Prodh2, Spcs3, Pfdn1, Tyrobp,
Canx, Aadac, Enpep, P4hb, Glul, Acsl4, Cdo1, Mpc1, Cpb2, Fgf9, Bckdhb, Mdh2, Pnrc1, Cdh1, Prkd3, Rfc1, Ctla2a, G0s2, Lamtor2, Rbbp6, Sult1a1, Mat2b, Mat1a, Cul3, Otc,
Pnp, Pyroxd2, Oas1k, Dnajc15, Bet1, Depp1, Ndufb5, Ndufb8, Icam1, Acadvl, Tmem150a, Sec11a, Mgst1, Ca3, Hacl1, Ndufv2, Selenop, Ube2b, Eef1b2, Cisd3, Cyp2a2, Serpina3n, Akap4, Erlin1, Sod2,
Bmal1, Tmem176a, Cyp2e1, Crem, Lamp2, Clpx, Cyp1a2, Acat1, Eif5, Hsd17b6, Rmnd5a, Hmgb1, Tmem147, Srm, Plac8, Ldhal1, Echdc2, Mrpl28, Tbca, Cisd1, Apoa2, Atp5f1a, Pbld1, Psma4, Cept1,
Septin9, Ctsc, Serp1, Selenof, Clk4, Gc, Ei24, Wfdc2, Prdx1, Psmg1, Gk, Apoa5, Dpagt1, C1galt1c1, Gnpnat1, C9, Ces1e, LOC679725, Arl6ip5, SULT1C1, Sephs2, Degs1, Smagp, Nfe2l2, Fetub,
Mrps5, Gnmt, Creld2, Cd14, Dusp11, Mrps7

Gene set: Primidone-750 mg/kg in CMC-Rat-Liver-1d
